# BRD-K61033289_15-Deoxy-?12,14-prostaglandin J2_RMGI_6.0_h_10.0_um

Organism: Homo sapiens
Source: Harmonizome dataset LINCS L1000 CMAP Signatures of Differentially Expressed Genes for Small Molecules
Set type: small molecule perturbation
Association: gene-small molecule associations by differential expression of gene following small molecule perturbation
Measurement: gene expression by L1000 assay

Increased expression (83):
1060P11.3, ABHD4, ABL1, AKR1C1, AKR1C2, ANOS1, APOD, AQP3, ARHGEF6, ARMCX3, ARMCX6, ATP6V0E2, ATP6V1A, BAG3, BASP1, C6orf62, CAST, CDKN1C, CHEK2, CLU, COL3A1, CPVL, CSGALNACT1, CSRP1, DDIT4,
DNAJB1, EGF, EGR3, ELF5, ETV1, EVL, G6PD, GABARAPL1, GLA, GLRX, GPX3, HLA-DQA1, HMOX1, HSPA6, HSPA8, HSPB8, KCTD5, KDM5A, KRT17, KRT6B, ME1, MLLT11, NEAT1, NFIB, NNT,
NPC1, NR4A2, PARD3, PITRM1, PLEKHB1, PSMD10, PTGDS, PTN, RBM3, RBM47, RGS2, RHOBTB3, S100A2, SEC22B, SEL1L3, SFN, SFTPA2, SFTPB, SLC19A2, SLC4A4, SLC7A11, SMCO4, SMPDL3A, TFPI, TIMP4,
TM4SF1, TNFSF10, TPD52L1, TRIO, TSPAN13, TSPAN8, UCHL1, WFS1

Decreased expression (67):
- ACKR3 (atypical chemokine receptor 3)
- ADIRF (adipogenesis regulatory factor)
- ALB (albumin)
- ANXA3 (annexin A3)
- ANXA4 (annexin A4)
- APOA1 (apolipoprotein A1)
- APOA2 (apolipoprotein A2)
- APOB (apolipoprotein B)
- BLNK (B cell linker)
- CA2 (carbonic anhydrase 2)
- CAMK2N1 (calcium/calmodulin dependent protein kinase II inhibitor 1)
- CAV1 (caveolin 1)
- CCL20 (C-C motif chemokine ligand 20)
- CCR2 (C-C motif chemokine receptor 2)
- CD200 (CD200 molecule)
- CD93 (CD93 molecule)
- CLC (Charcot-Leyden crystal galectin)
- CPA3 (carboxypeptidase A3)
- CPOX (coproporphyrinogen oxidase)
- CXADR (CXADR cell adhesion molecule)
- DKK3 (dickkopf Wnt signaling pathway inhibitor 3)
- ERBB2 (erb-b2 receptor tyrosine kinase 2)
- EREG (epiregulin)
- ESM1 (endothelial cell specific molecule 1)
- FBN2 (fibrillin 2)
- FBXO11 (F-box protein 11)
- FEZ1 (fasciculation and elongation protein zeta 1)
- FGFR2 (fibroblast growth factor receptor 2)
- FKBP1B (FKBP prolyl isomerase 1B)
- FST (follistatin)
- H2AC6 (H2A clustered histone 6)
- H2BC5 (H2B clustered histone 5)
- HILPDA (hypoxia inducible lipid droplet associated)
- ID1 (inhibitor of DNA binding 1)
- IGHD (immunoglobulin heavy constant delta)
- JAG1 (jagged canonical Notch ligand 1)
- KLF6 (KLF transcription factor 6)
- LAMP5 (lysosome associated membrane protein 5)
- LIN28A (lin-28 RNA binding posttranscriptional regulator A)
- MDK (midkine)
- MMD (monocyte to macrophage differentiation associated)
- MPO (myeloperoxidase)
- MS4A3 (membrane spanning 4-domains A3)
- NCAM1 (neural cell adhesion molecule 1)
- NLRP2 (NLR family pyrin domain containing 2)
- NR2F6 (nuclear receptor subfamily 2 group F member 6)
- NTS (neurotensin)
- ORM1 (orosomucoid 1)
- PLCB3 (phospholipase C beta 3)
- POLR2I (RNA polymerase II subunit I)
- PROCR (protein C receptor)
- PRTN3 (proteinase 3)
- PYCARD (PYD and CARD domain containing)
- RBP4 (retinol binding protein 4)
- RHOB (ras homolog family member B)
- RNASE2 (ribonuclease A family member 2)
- RNF125 (ring finger protein 125)
- S100A12 (S100 calcium binding protein A12)
- S100A8 (S100 calcium binding protein A8)
- SAMSN1 (SAM domain, SH3 domain and nuclear localization signals 1)
- SLC16A1 (solute carrier family 16 member 1)
- SLC5A6 (solute carrier family 5 member 6)
- SORL1 (sortilin related receptor 1)
- SOX4 (SRY-box transcription factor 4)
- VCAN (versican)
- ZFP36L2 (ZFP36 like 2 zinc finger CCCH-type)
- ZNF423 (zinc finger protein 423)
